Organism: Rattus norvegicus
Source: Enrichr library TG GATES 2020
Set type: genes differentially expressed in rat or human cells and tissues after a compound
Resource: https://toxico.nibiohn.go.jp/english/

Genes (105):
Acmsd, Acot2, Acsf2, Aig1, Ak4, Alas2, Aldh1a1, Anpep, Apoa4, Apol7a, Apom, Aqp1, Arrdc3, Bdh2, Bfar, Btg2, Camsap1, Cav2, Cebpz, Chpf, Cidea, Cmpk2, Crebl2, Crem, Crot,
Crybg2, Cxcl10, Cyp26a1, Cyp4a1, Ddx60, Decr1, Decr2, Dusp1, Ech1, Eci1, Egr1, Ehhadh, Etfbkmt, Fam117b, Foxo3, Glyatl2, Gsta3, H1f0, H2AW, Hdc, Ifi44, Ifi44l, Ifit1, Ifit3, Ikzf5,
Il1a, Inhba, Inmt, Isg15, Jun, Kbtbd2, Kcnj15, Larp4b, Llgl2, LOC100910558, LOC100911030, Lox, Ltbp4, Lurap1l, Lysmd3, Meox2, Mx1, Mx2, Mybl1, Nr3c1, Obp3, Olr59, Pggt1b, Phlda3, Pik3c3,
Plaat3, Pspc1, Ptprf, Ptprm, R3hdm2, Rbp7, Rbpj, Rell1, Rhof, Rnf152, Rrs1, Rtn4, Serpine2, Sgms1, Slc10a2, Slc16a10, Socs2, Spin2b, Spink1, Stat1, Tirap, Tnfrsf9, Usp18, Vnn1, Wtap,
Zbtb35, Zdhhc2, Zfp68, Zfp770, Zfp84

Gene list: 28d VPA
